# GSK-1070916

Organism: Homo sapiens
Source: Harmonizome dataset DeepCoverMOA Drug Mechanisms of Action
Set type: drug perturbation
Association: gene-small molecule associations by differential expression of gene following small molecule perturbation
Measurement: protein expression by mass spectrometry

High expression (99):
APOB NDFIP1 TMEM59 ITM2C PAH LAPTM4A ITM2B NRIP1 NDFIP2 NBR1 APLP2 IFNGR1 APOE LRP10 HMGCR DHRS2 NCOA4 TNFRSF10D TNFRSF10B MAP1LC3B2 FDFT1 INPP5J RNF149 TAX1BP1 ACVR1B
APP CDKN1A FGFR4 PSAP AREG PDCD4 SCD TNFRSF21 SQSTM1 PLD3 SERINC1 RNF130 SPINT2 IDI1 RNF13 SQLE ABHD2 CALCOCO2 NPDC1 PTPRS MSMO1 SLC38A2 IL13RA1 TNFSF9 LSS
OSMR SDC4 TMEM248 LDLR MFGE8 TP53 FAT1 FGFBP1 LPIN1 TM7SF2 TMEM185B SERINC3 CDKN1B HMGCS1 CRIM1 BMPR1A MFAP3L NR4A1 MVK HSD17B7 UNC5B F2RL1 H1-0 ST13 ACSS2
PLEKHB2 FIG4 CD55 PCGF3 SLFN5 SLC49A4 PBXIP1 DHCR7 FBXL20 ERG28 WIPI1 CLDND1 TRIM2 GABARAPL2 MAP2 IRF9 MPZL2 NEO1 CYP51A1 TGFBR1 RHOB DNASE2 GDF15 TYK2

Low expression (100):
TET2, NAV3, TRIB1, MCM10, HPSE, CKS2, AMD1, CCNE2, WDR76, RRM2, ODC1, WEE1, PCLAF, CTSZ, DUOX1, CDCA7, UBE2C, DTL, SAXO6, FAM111B, USP37, TTLL4, EXO1, CDC6, CDCA5,
SLBP, CLSPN, MYBL2, ESCO2, ORC6, RAD54L, SCARA3, M1AP, GPAT2, AEN, CDC20, CCNA2, HSF2, NRP1, TYMS, NABP1, PTTG1, ESRRA, MGA, MEX3A, PRELID3B, CUEDC2, PPRC1, GALNT5, SYTL3,
E2F7, DEPDC7, PRELID1, PLD6, SASS6, FBXO5, FBRSL1, TNS4, PIMREG, DONSON, NUFIP1, BUB1, SUV39H1, NET1, CDC7, PRC1, BARD1, RBIS, UBE2T, TPX2, UCK2, TK1, RAD51, LARP4, TRAK2,
ZUP1, CHCHD2P9, PHF19, OBI1, NAV2, PLK2, FOXM1, UCK1, CDC123, KIF22, DNA2, CMC1, PDSS1, ANLN, BUB1B, S100A5, G2E3, ARHGAP11A, EGR1, VDR, PSRC1, TRAF5, CASP2, UBE2A, BLM

Link: https://pubchem.ncbi.nlm.nih.gov/compound/46885626
